# DYRK1A

Organism: Homo sapiens
Source: Harmonizome dataset CM4AI KOLF21J CRISPRi Gene Perturbation Atlas
Set type: gene perturbation
Association: gene-gene perturbation associations by differential expression of gene A following perturbation of gene B
Measurement: gene expression by RNA-seq

dual-specificity tyrosine-(Y)-phosphorylation regulated kinase 1A. This gene encodes a member of the Dual-specificity tyrosine phosphorylation-regulated kinase (DYRK) family. This member contains a nuclear targeting signal sequence, a protein kinase domain, a leucine zipper motif, and a highly conservative 13-consecutive-histidine repeat. It catalyzes its autophosphorylation on serine/threonine and tyrosine residues. It may play a significant role in a signaling pathway regulating cell proliferation and may be involved in brain development. This gene is a homolog of Drosophila mnb (minibrain) gene and rat Dyrk gene. It is localized in the Down syndrome critical region of chromosome 21, and is considered to be a strong candidate gene for learning defects associated with Down syndrome. Alternative splicing of this gene generates several transcript variants differing from each other either in the 5' UTR or in the 3' coding region. These variants encode at least five different isoforms. [provided by RefSeq, Jul 2008] (NCBI Entrez Gene Database, 1859)

Increased expression (299):
AKR1D1, BST1, HPD, DRD1, ZNF404, C16orf86, CDK20, EBI3, ZNF273, KLF1, SLA2, C10orf90, COL6A6, NTSR1, ABCG2, ZNF214, CD7, SLC12A5, SLCO2A1, DISP2, CDNF, SPHK1, PLCD4, TENT5C, SDR42E1,
RIGI, C3orf62, SPN, CA10, HCST, CA9, NPHP3, ALK, RASL10A, KCNRG, NAPSA, PCDHA1, HMGCLL1, HLF, PCDHA2, MPRIP, ACTL10, FPR3, RAET1G, YY2, EGFL6, CRIP2, SCARA5, KCNE1, P2RY6,
NRN1, ZNF852, CEMP1, SLC5A4, PCDHB1, PCDHB8, ASB12, KCNJ4, MYCT1, SOX18, OSGIN1, TOMM20L, MRPL53, CXorf65, PROB1, AADACL3, SCNN1G, ATG9B, DCAF4L1, GYPB, SSTR5, CHRNG, GPR162, LRRC8A, HPCAL4,
SERPINA11, CD1D, PLIN4, CABP4, TMEM176B, UGT1A8, KCNJ8, COXFA4L3, EPRS1, SLC7A13, PCDHGA9, OR10H5, ZAR1, MCHR1, ST6GALNAC2, HBG2, ALX4, MGAT4D, ACER1, PLN, ACTA2, STX11, RTL8A, H3-5, CIMIP7,
TMT1B, CFAP97D2, CTXND1, C20orf204, H2BC26, GARIN4, H4C13, CHCT1, LRATD1, SPACA9, CCDC198, PLAAT4, TMEM276-ZFTRAF1, SPRR2D, SMLR1, SLC2A9, C1QTNF2, CFAP43, KLRF1, MIA, GZMM, ZNF571, ZIC1, AMHR2, PXDC1,
FCGR2A, SCN10A, KCNG2, TNFRSF19, ZBTB16, PRR4, CACNG2, LMNTD2, USP49, MASP1, PROZ, NHLH1, GC, ACTL6B, ARMCX5-GPRASP2, GATA3, CNGA4, NPIPB7, FAM131C, VCX3B, GTSF1, PTPRQ, S100A2, FOSB, HSD17B13,
LYG1, VNN2, DPRX, ANKRD65, ANKRD63, LCN2, TIGD3, CAMK2B, TBC1D10C, GOLGA6A, SLC6A17, ABTB1, HKDC1, RAD51AP2, CST7, TSPAN32, HSPB9, ZMYND12, TMEM150B, SH2D1B, GNG8, P2RX7, NGB, FBXO39, RSAD2,
VILL, DNAJB13, CH25H, NOG, PSKH2, EMP1, DRD4, CTSF, SLC22A31, MOG, MYH7B, RAB27B, MEIS2, AOC2, CASQ2, HLA-DMB, LMX1A, CXorf58, GOLGA8H, LRRC24, ART1, SIGLEC15, SIGLEC11, PCDHGA1, FOXE3,
TMEM134, IL40, ISLR, CHI3L2, COL17A1, ZCCHC12, PCDHA11, MAOB, CFAP61, EPHA3, FCRLB, DMRT2, CHST1, NAA11, LHX1, PANO1, TWIST2, TPH1, CD38, IGFBP6, IRX3, SGK2, VWC2L, GPRC5A, IFITM10,
TAS2R46, DNAH2, SLC10A6, STEAP4, BFSP2, MPL, LGALS4, LGALS2, PGBD4, KISS1R, CYP27B1, KLLN, ETV2, CHRNB2, SPACA5, SPTB, CASR, THEM5, TMEM45B, UBC, LDLRAD4, CBFA2T3, NELL1, FRMPD2, PLGLB1,
TMEM86A, CD8A, TCF21, C11orf96, GREM1, CORIN, UPK2, RIOK2, RALGPS2, LYRM2, ELOVL6, TCF19, DDB1, CFAP74, CCR5AS, TNS3, COL12A1, THOC5, LRRC49, PLOD3, CRYL1, WRN, TUBB2B, ABI1, SLC30A3,
FAH, ADAMTS1, HMG20B, EIF2A, NDC80, PPP5C, TRDMT1, STAMBP, C12orf75, PNMA3, OCEL1, KIAA0232, DHCR24, ATP13A1, DHODH, SENP3, CADPS, RAPGEF5, PBXIP1, EIF2S1, HELZ, KCNH2, GATB, IMPACT

Decreased expression (152):
SEMA3B RBM34 ANGPT1 ALOX5 DYDC2 RPL35 GMPPB MMAA DPYS WNT5B PLAAT5 ARHGEF37 KNOP1 SHISA7 TDRD6 ARSD LIN37 RSPO2 USP13 TTPA FOXL2NB SLC35E3 PPIP5K1 GIT2 HIGD1B
FBXL16 BEGAIN NOP9 DNAJA3 MYO10 DNAH6 ATG16L2 ADAM33 KCNJ2 AKAP5 LEKR1 TMEM263 SDCBP2 RPS2 TRIM34 H3C1 PLPPR5 CFAP100 DUSP29 HSH2D CFTR MC1R TMEM191C GLCE MYBPC2
PLXDC1 SLC5A2 RENBP NCAN TM6SF2 RHOBTB2 CLGN SHISAL2A NTNG1 DCLK3 TMEM169 ZNF546 MUC19 CCDC73 RRH C22orf15 ZNF813 OSCAR AMIGO2 MAMLD1 GPR18 CYP2C18 CRYBB1 CPQ PIP4K2B
ABI3 ASAH2B MST1R SLC25A35 SHBG KCNA3 AZIN2 C3orf49 TIGD1 SH3BGRL2 CLN8 CTXN1 PCYOX1L NHLRC2 ZNF689 CHST4 KIAA0513 PHYH SAP30 HOOK1 ORC3 RBM10 VARS1 TAF13 CILP2
SPTBN4 IFITM2 HSD17B12 WDTC1 SIAH3 PSD EXOSC1 ADRA1A PROK2 RIN3 HBQ1 HRH3 NLRP2 TMEM81 SCARB2 ETFRF1 NRF1 CDIN1 QARS1 TNFRSF10A TRAPPC6B TRAPPC6A LAMA5 TUBB4B ACTR3B
DENND2C JAK1 USF2 GPRIN2 TTC3 HBS1L ACBD4 SLC27A3 SPP1 MAST2 ITFG1 TADA3 HMGN4 RARS1 PTK2 EFNA5 CHMP1A TTC9 STARD9 CYTH3 PNCK IFFO1 DENND6B EPSTI1 CXCL6
FBXO36 SLCO4A1
